Silenced gene: KLHL17
Species: Homo sapiens
Database: CM4AI KOLF21J CRISPRi Gene Perturbation Atlas, Harmonizome

Up-regulated genes (202):
RABGGTB, CIMIP3, SVOP, SEMA3C, FCRL5, ADRB3, PI16, PTP4A1, ASB10, EGR4, IPMK, MR1, DLEU7, STX11, KLRK1, CD19, OR56B2, MSX1, MMP13, OOSP4B, RARS2, PEAK3, PRKRIP1, SDC4, MMP20,
FCMR, PCDHGB3, CLEC18B, C3orf22, C2CD4A, TGM3, TRIM63, NCF1, KRTAP13-4, UGT2A1, RLBP1, KCNN4, ASB17, KCNA2, MYPN, GBA3, IL23R, GOLGA8N, CDK2AP2, NR6A1, BANF2, COL12A1, CCDC7, HTR3C, RORC,
LRIT3, MS4A13, FGL1, GLS, EXOC3L1, ZNF724, AP5M1, ABRA, LYST, C1orf87, B3GALT2, ZIM2, LY6G6D, GATA1, DEFB131B, POU3F2, ABAT, PIK3C2G, ZNF567, PSD2, AANAT, ARHGAP36, LRRC31, ELOVL3, BOLL,
SIGLEC15, PROS1, TEKT1, OOSP3, SERPINC1, CCDC177, ADTRP, IL40, TUBB1, S100A1, NOG, OSBPL3, HEBP1, PCDHGB1, CABCOCO1, MOS, SERPINB3, GPRC5D, HOXA7, GPR85, IFIT1, PLGLB2, GDPD3, LST1, PRSS22,
GRAP, LY6G6C, DENND2D, GFI1, ZSCAN4, ARMC6, MIOX, CASQ2, C11orf87, OR1B1, TSPAN1, AGTR1, SLC25A41, MS4A15, F2, NCOA6, ATP6V0A4, XCL1, TICAM1, FMO2, SELP, NRROS, NR1I3, H3-7, CCDC38,
NACA2, TPSD1, PGLYRP1, OR5P3, SULT2A1, UNC93A, ZFP1, COX16, SMIM5, CNTFR, MEIKIN, PLAAT4, PCYT2, ERICH6B, IMPG1, WDR64, COL6A5, ORC3, C1orf146, SCNN1G, PICALM, ANXA1, PLAAT2, IRX4, GSC,
GPR149, FABP9, SPI1, TUBA3E, PRSS12, CMPK2, STOML2, GSTT2, HHIPL2, DAPK1, NT5C1A, MT1A, C21orf140, PLD6, AEBP2, TSPAN8, GDF7, EIF2S3B, NLRP12, ST6GALNAC2, OR52N4, OR5A1, PTPN7, PLPP4, DUSP29,
GC, TIMM10, MEPE, SCN3A, AWAT2, DRC5, SRRM4, SPATA31H1, TSBP1, ISL2, PSMA8, ZNF366, IDI2, S100A14, CSMD3, SLC22A1, TIMM23, H2BC12, RHEX, ATP6V0A2, NUTM2D, LRRC10B, H2BC7, TMEM151A, SLC38A8,
EPX, VIT
